Set: FGFR3 ALARIN
Species: Homo sapiens
Database: Enrichr library LINCS L1000 Chem Pert Consensus Sigs
Set type: genes differentially expressed after treatment with a drug or compound
Resource: https://maayanlab.cloud/sigcom-lincs/#/Download

Up-regulated or higher (247):
MAOA CYP1A1 MPO SCG2 NPAS2 FABP4 ZFP36 EDEM1 RAB21 TRIB2 IPO13 CRISP3 GPX7 CXCR4 NFASC CTSG CEACAM6 DDX42 TMEM158 PLCB1 PRKACB ASGR2 TM4SF1 MED13 DUSP5
EPYC ACD MUC16 SESN1 HERC5 SH3YL1 PHLDA1 ELANE NR4A2 SNX10 LYRM1 SLC2A3 SPHK1 AREG DLC1 DYRK3 TCN1 ACKR1 RSL24D1 CHRDL1 DKK1 MAP7 MMP7 AQP3 SLC24A3
MX1 IFI44 PPA1 APOD VOPP1 S100P ACSL4 GSTO1 RGS4 BHLHE41 TXNL4B SERPINA5 ENOPH1 PDGFC IL1RAP KCNJ8 CDH2 PCP4 SCRG1 AHR HSPB7 KCNN4 COL11A1 ECI1 ESR1
TOB1 ENPP2 MAMLD1 IGSF1 BMP4 IFIT1 MYBL1 COMP HBEGF SLC16A2 TNC BTBD1 TPBG PDE4B MAN1A1 FLT3 CPA3 ST6GALNAC5 CCR2 PNMA8A RNF128 TBC1D1 AOX1 CHMP6 THBS1
TIPARP DCUN1D4 SCD5 HDAC9 A2M MDFIC DNAJC6 KRT14 ENPP1 PKIG NOSIP MGP TENM4 GAS1 CDC42EP3 ATF4 RMDN1 NME1 PLEKHB1 FEZ1 KLK6 INAVA TRIB3 AEBP1 CDH3
PPP1R15A PROM1 CD200 LRP8 P4HTM DUSP2 BICC1 NVL NRCAM RGCC CXCL14 PSMC5 FOSL1 MAOB AZU1 FHL1 CXCL8 SCG5 TPSAB1 SERPINI1 POLR1D PMP22 FAP SCAND1 MTRR
HOXA5 PLIN1 ITGA7 KANK1 CYTL1 MMP1 SPRY2 GREM1 S100A9 SNX11 S100A8 RAP1GAP COX7A1 SERPINA1 CEP170 NT5E HES1 APLP2 SFRP4 DPM3 ADIRF TF RAMP3 MAPKAPK5 CDS2
LYZ SPRY1 TAGLN3 IL17RB HOXB2 INHBA CCN2 DOK5 SNCAIP DACT1 MTM1 HOXB6 CRABP2 KCTD14 RNASE2 ELN TLK2 SELP S100A12 LXN GNA15 PTPRN2 TBXA2R LPXN LEF1
GEM ETS1 LAPTM4B SERPINF1 MCFD2 CPB1 PTP4A1 GSS PCK2 GTPBP8 DCK EGR1 RCAN1 PRDX2 SERPINA3 ISG15 THBS2 SEC61G CCL2 HERC6 BEX1 UFM1 PPP1R3C TEX2 VCAN
RAN CYP1B1 SMYD2 ENO2 S100A6 PYGL AMIGO2 PRKAR1A THG1L SELL CXCL12 UTP14A PRTN3 COPS7A KRT19 MX2 LAMP5 FOSB SPRY4 MAFF FCER1A RASA1

Down-regulated or lower (244):
ABCA8, ACKR3, ACKR4, ACOT7, ACOT9, ACSL3, ADAM10, ADH1C, AGR2, AKR7A3, ALG6, ANK3, ANO1, ANP32A, ANXA2, APP, ATP2C1, AUTS2, BCHE, BIRC3, BMP2, BPHL, BRD4, BSG, CAB39,
CALML5, CALR, CARM1, CASZ1, CAV1, CCL5, CD40, CD81, CDA, CDC6, CDKN1C, CHAC1, CLIC3, CNTNAP2, COL3A1, COL4A5, COL4A6, COL5A1, COL7A1, COLEC12, CPM, CPT2, CRISPLD2, CRTAM, CSF2RB,
CTDSPL, CTH, CTSV, CWH43, CXCL11, CXCL13, CXCL9, CYB5A, DCLRE1C, DHRS11, DIO2, DSG1, DSG2, ECH1, ECI2, EIF1AY, EIF4H, EIF5A, EIF5B, ELOVL4, ELOVL5, EMP3, ENAH, EPB41L3, ERGIC2,
F2RL1, F3, FAM13A, FGFR3, FGL2, FOXF1, FOXJ3, FRMD4B, FZD5, FZD7, GADD45G, GAL, GALNT2, GBP1, GCH1, GDE1, GJA1, GNA11, GOLM1, GPR37, GREB1, GRK5, GRWD1, GSTP1, GSTT2,
GZMA, HIC2, HLA-DQA1, HMGN3, HNMT, HPGD, HSD11B1, HSP90AA1, HSPA1A, HSPA2, HSPA6, HSPH1, HYOU1, ID1, IFI30, IFITM1, IFNGR1, IGF2BP3, IL1R1, IL2RG, IL32, IMPA2, IRF1, ITPK1, ITPR3,
JADE2, JAG2, JARID2, KDM5D, LCE2B, LDB3, LIMCH1, LRRC17, LRRFIP1, LTB, LUM, MAFB, MARCKSL1, MKNK1, MLLT11, MME, MMP12, MYBPC1, MYCL, MYCN, NBEAL2, NEDD9, NEFH, NET1, NLRP2,
NPIPB3, NQO2, NUDT9, NUP133, OLFM1, OSBPL9, OSR2, PACSIN2, PAGE4, PCSK6, PDHA1, PER3, PERP, PITX1, PKP2, PLA2G2A, PLAAT4, PLBD1, PLD3, PLEC, PLEKHA5, POU2AF1, PPIF, PRAME, PRKCZ,
PRP4K, PSMD10, PTCH1, PTGES, PTP4A3, PVALB, QDPR, RAI14, RASGRP1, RCOR1, RND3, RNF167, ROBO1, RORA, RPS4Y1, RUNX3, SCGB1A1, SCML1, SCP2, SEMA6A, SERPINB9, SFTPA2, SFTPB, SFTPC, SH3GLB2,
SI, SIRT3, SLAMF7, SLC16A1, SLC25A13, SLC26A3, SLC6A15, SLC7A7, SLC7A8, SLIT2, SMCO4, SOD2, SPAG16, SRD5A1, SUSD5, TAGLN2, TAPBP, TBC1D4, TCEAL9, TCIM, TECR, TGFB1, TGM2, TMC5, TMEM164,
TNFAIP2, TNNC1, TNNT1, TNS3, TRIP6, TSPAN12, TSPAN15, TSPAN8, TSPYL5, TUBB2A, TUBB2B, UGT2B17, USP9Y, VAMP3, WLS, XCL1, ZMIZ1, ZNF146, ZNF22
